AE-03-BM76_1uM
Homo sapiens, Harmonizome dataset NIBR DRUG-seq U2OS MoA Box Gene Expression Profiles

Dose=1uM, Gamma-Aminobutyric Acid targeting GABRR1 (Novartis, 119)

Link: https://pubchem.ncbi.nlm.nih.gov/compound/119
Set type: drug perturbation
Association: gene-drug perturbation associations by differential expression of gene following drug perturbation
Measurement: gene expression by RNA-seq

Decreased expression (3):
SNRNP70, CLTB, LPCAT1
